# LJP006 SKBR3 24H-AZD-5438-10

Organism: Homo sapiens
Source: Enrichr library LINCS L1000 Chem Pert
Set type: genes differentially expressed after treatment with a drug or compound
Resource: https://clue.io/

Up-regulated or higher (59):
HTRA1, THBS4, SERPINF1, OSMR, HLA-E, CD36, EPHA3, PLAT, ITM2A, QPRT, SMC1A, PPARG, CELF2, GPX3, COL5A2, XIST, COL4A5, FHL1, FCHO1, FST, ASAP2, STC1, SYNE3, C5AR1, ITGAV,
TLE2, NQO2, ACOT13, EGR3, PLBD1, MEF2C, RBP4, ALDH5A1, MAOA, SORL1, SLC16A1, S100P, ERBB4, SRPRA, MGP, PHF11, FZD7, IFITM1, ZNF91, GNAI1, FAM8A1, IL2RG, LAGE3, CLEC2B, LRRC17,
ITM2C, CCL20, BSG, TGFA, RHOQ, RCBTB2, ANAPC13, HOXA5, RETREG1

Down-regulated or lower (111):
EXT1, XBP1, MLPH, PCNA, HSP90AA1, RAE1, ADO, CA2, PFKP, ORC1, CHN1, SET, CKS1B, KRT7, UBE2S, DHRS2, RRM2, ZWINT, SCN3A, CSE1L, MSMB, PNP, CDC25B, NKX3-1, MMP7,
FOXG1, EIF1AY, HSPA8, SLPI, TOP2A, TACSTD2, SLC25A37, KRT23, CASC3, MSL1, RPL38, PSMD3, CDC20, INHBB, KPNA2, KRT14, SCAND1, OPN3, NUP62, NPY, CHMP7, TYMS, DDX17, MED24, YWHAB,
KMO, CANT1, HSPA1A, JCHAIN, TM9SF3, RPL27A, ALCAM, KAZN, SCG5, TGFBI, KDM5D, GDI2, AURKA, YWHAE, CEBPB, CSTF1, SNRPB, INTS3, CALM1, DNAJB1, ID1, ATP1B1, DDX3Y, RPS11, ZMIZ1,
XPO1, SRSF6, SMC4, KRT15, B4GALT5, TXNRD1, NOP56, LMNA, CD40, KRT19, CCND1, TXLNA, MARCKS, HSPB1, RPS4Y1, BLCAP, TSPAN13, RIN2, SNRPE, UBE2C, VTCN1, CDK1, RRBP1, NFKBIA, CCNA2,
TWF2, NOTCH2, CLU, CCNB1, MELK, NET1, CEP15, AKR1B10, PRSS2, RAB22A, SLC2A1
